Organism: Homo sapiens
Source: Enrichr library LINCS L1000 Chem Pert
Set type: genes differentially expressed after treatment with a drug or compound
Resource: https://clue.io/

Up-regulated or higher (127):
- H2BC12L (H2B clustered histone 12 like)
- TNS1 (tensin 1)
- ICAM3 (intercellular adhesion molecule 3)
- RETREG2 (reticulophagy regulator family member 2)
- ATP6V0D1 (ATPase H+ transporting V0 subunit d1)
- DUSP3 (dual specificity phosphatase 3)
- KRT18 (keratin 18)
- OSER1 (oxidative stress responsive serine rich 1)
- HOOK2 (hook microtubule tethering protein 2)
- SELENOP (selenoprotein P)
- ARID5B (AT-rich interaction domain 5B)
- TPD52 (tumor protein D52)
- IDS (iduronate 2-sulfatase)
- AGR2 (anterior gradient 2, protein disulphide isomerase family member)
- JMJD6 (jumonji domain containing 6, arginine demethylase and lysine hydroxylase)
- ABCB6 (ATP binding cassette subfamily B member 6 (LAN blood group))
- SYBU (syntabulin)
- CTSE (cathepsin E)
- STAB1 (stabilin 1)
- CXCL13 (C-X-C motif chemokine ligand 13)
- COL9A2 (collagen type IX alpha 2 chain)
- RHOC (ras homolog family member C)
- DSP (desmoplakin)
- FABP4 (fatty acid binding protein 4)
- RIOK3 (RIO kinase 3)
- LDOC1 (LDOC1 regulator of NFKB signaling)
- RAMP1 (receptor activity modifying protein 1)
- SERPINB6 (serpin family B member 6)
- MT1E (metallothionein 1E)
- AMT (aminomethyltransferase)
- S100A10 (S100 calcium binding protein A10)
- NCF2 (neutrophil cytosolic factor 2)
- HSPA1A (heat shock protein family A (Hsp70) member 1A)
- MMP7 (matrix metallopeptidase 7)
- ENO2 (enolase 2)
- NEFH (neurofilament heavy chain)
- H2BC5 (H2B clustered histone 5)
- EFNB2 (ephrin B2)
- CTNNA1 (catenin alpha 1)
- DUOX2 (dual oxidase 2)
- PPP1R3C (protein phosphatase 1 regulatory subunit 3C)
- H2AC6 (H2A clustered histone 6)
- SLC1A1 (solute carrier family 1 member 1)
- CCL20 (C-C motif chemokine ligand 20)
- COL2A1 (collagen type II alpha 1 chain)
- MAX (MYC associated transcriptional regulator X)
- PSENEN (presenilin enhancer, gamma-secretase subunit)
- CTTN (cortactin)
- SPAG4 (sperm associated antigen 4)
- UBE3B (ubiquitin protein ligase E3B)
- BNIP3 (BCL2 interacting protein 3)
- SPSB3 (splA/ryanodine receptor domain and SOCS box containing 3)
- SERPINB1 (serpin family B member 1)
- SLC2A1 (solute carrier family 2 member 1)
- H1-2 (H1.2 linker histone, cluster member)
- KRT17 (keratin 17)
- MAFF (MAF bZIP transcription factor F)
- BST2 (bone marrow stromal cell antigen 2)
- TUBB2A (tubulin beta 2A class IIa)
- PALLD (palladin, cytoskeletal associated protein)
- TLR4 (toll like receptor 4)
- IRS2 (insulin receptor substrate 2)
- AOPEP (aminopeptidase O (putative))
- GSTM3 (glutathione S-transferase mu 3)
- KRT7 (keratin 7)
- OPTN (optineurin)
- GGA1 (golgi associated, gamma adaptin ear containing, ARF binding protein 1)
- TMEM59 (transmembrane protein 59)
- DNAJC6 (DnaJ heat shock protein family (Hsp40) member C6)
- ORMDL2 (ORMDL sphingolipid biosynthesis regulator 2)
- WDTC1 (WD and tetratricopeptide repeats 1)
- P4HTM (prolyl 4-hydroxylase, transmembrane)
- CCDC92 (coiled-coil domain containing 92)
- SLC16A3 (solute carrier family 16 member 3)
- ARFIP2 (ARF interacting protein 2)
- SLC6A8 (solute carrier family 6 member 8)
- SPINK1 (serine peptidase inhibitor Kazal type 1)
- GABRE (gamma-aminobutyric acid type A receptor subunit epsilon)
- KRT8 (keratin 8)
- FLNA (filamin A)
- HEY1 (hes related family bHLH transcription factor with YRPW motif 1)
- SDC4 (syndecan 4)
- XIST (X inactive specific transcript)
- SFTPA2 (surfactant protein A2)
- SLC2A3 (solute carrier family 2 member 3)
- SCAND1 (SCAN domain containing 1)
- MXI1 (MAX interactor 1, dimerization protein)
- SPINK2 (serine peptidase inhibitor Kazal type 2)
- ACKR3 (atypical chemokine receptor 3)
- GSDMB (gasdermin B)
- ELK3 (ETS transcription factor ELK3)
- IGKV1-5 (immunoglobulin kappa variable 1-5)
- SNAP25 (synaptosome associated protein 25)
- ADIRF (adipogenesis regulatory factor)
- PIK3C2B (phosphatidylinositol-4-phosphate 3-kinase catalytic subunit type 2 beta)
- TPST2 (tyrosylprotein sulfotransferase 2)
- PVALB (parvalbumin)
- LRRFIP1 (LRR binding FLII interacting protein 1)
- CLGN (calmegin)
- IFI27 (interferon alpha inducible protein 27)
- SYNGR2 (synaptogyrin 2)
- NDRG1 (N-myc downstream regulated 1)
- TIPARP (TCDD inducible poly(ADP-ribose) polymerase)
- TM4SF4 (transmembrane 4 L six family member 4)
- H1-0 (H1.0 linker histone)
- FOLR1 (folate receptor alpha)
- JUND (JunD proto-oncogene, AP-1 transcription factor subunit)
- LGALS4 (galectin 4)
- PLXNA3 (plexin A3)
- MINDY1 (MINDY lysine 48 deubiquitinase 1)
- GFUS (GDP-L-fucose synthase)
- H2BC12 (H2B clustered histone 12)
- MXRA5 (matrix remodeling associated 5)
- SOX9 (SRY-box transcription factor 9)
- PLD3 (phospholipase D family member 3)
- P4HA2 (prolyl 4-hydroxylase subunit alpha 2)
- GPRC5A (G protein-coupled receptor class C group 5 member A)
- ZFAND5 (zinc finger AN1-type containing 5)
- TIMP3 (TIMP metallopeptidase inhibitor 3)
- LDLR (low density lipoprotein receptor)
- AKR1B10 (aldo-keto reductase family 1 member B10)
- TBX3 (T-box transcription factor 3)
- PIEZO1 (piezo type mechanosensitive ion channel component 1 (Er blood group))
- IGKC (immunoglobulin kappa constant)
- KLHL24 (kelch like family member 24)
- ANGPT1 (angiopoietin 1)
- KRT19 (keratin 19)

Down-regulated or lower (199):
ACSL1 ALDH1A3 ALDH5A1 ALDH7A1 ANK2 ANP32E APOBEC3B ARG1 ARMCX2 ASPM AUTS2 BIRC5 BUB1 C7 CA2 CADM1 CCNA2 CCNB2 CDC25A CDCA4 CDK1 CDKN2C CENPA CENPF CENPN
CENPU CEP55 CHEK1 CHI3L1 CIRBP CKAP4 CLC CLEC2B CLIC3 COL5A2 COQ2 CRABP1 CUL5 CXCL12 CXCL14 DCN DIPK1A DIRAS3 DLAT DLD DLGAP5 DOCK4 DPYSL2 DTL DUSP4
DUSP6 ECI2 EFEMP1 EGR3 ENC1 EREG ETV1 FABP7 FBLN5 FBXO5 FEN1 FOXM1 FST G0S2 GGH GINS2 GPM6B GRB14 GREB1 GTPBP8 GYG1 GYPC H4C3 HMGB2 HNRNPA0
HP IGFBP3 IL1B IL1R1 IL1RAP JCHAIN KANK1 KIF11 KIF14 KIF15 KIF20A KRT23 LANCL2 LDHB LIG1 LMNB1 LMNB2 LOC100505650 LRIG1 LRRC17 LSM2 LSM6 LTF MAD2L1 MAN1C1
MAPKAPK3 MCL1 MCM3 MCM4 MCM5 MELK MLANA MLLT11 MME MPZL2 MYC MYH11 NASP NCAPG2 NDC80 NEK2 NES NIBAN1 NOTCH2NLA NPM1 NR1H2 NRP1 NT5E NUCKS1 NUP62
NUSAP1 PAXIP1 PBK PCLAF PCNA PDE4B PDGFRA PHGDH PHLDA1 PIK3R1 PIMREG PLK1 PPIE PPP1CB PRC1 PRG2 PSAT1 PSMB8 PUS7 QKI RAD23B RDX RFC3 RGS10 RGS2
RHOBTB3 RPIA RPS4Y1 RRM2 RRS1 RUBCNL S100A8 SCGB1D2 SCGB2A1 SEPHS1 SERPINE1 SFRP1 SLC5A6 SMC4 SNX5 SORL1 SPARC SPC25 SRPX STAR STEAP3 STMN1 SUV39H1 SYNCRIP TACC3
TBL1XR1 TCFL5 TCL1A TCN1 TFDP1 TGFBR2 TGFBR3 THBS1 THYN1 TMPO TMSB15A TOP2A TPSAB1 TRMT5 TTK TUBB TYMS TYRP1 U2SURP UBE2C UGP2 VCAN VTCN1 YKT6

Gene list: LJP009 PC3 24H-PF-3758309-3.33
